Organism: Homo sapiens
Source: Enrichr library LINCS L1000 Chem Pert
Set type: genes differentially expressed after treatment with a drug or compound
Resource: https://clue.io/

Up-regulated or higher (58):
AASS, AHCYL2, AK2, AKAP8L, AOX1, AP2S1, APOC4, ARHGAP22, ARID1A, ASGR2, ATP6V1E1, BSPRY, C2orf72, CACTIN, CAT, CEP97, CHIT1, COPZ2, CRBN, CYSLTR2, DCLK1, DCUN1D4, DEXI, DHRS12, DICER1,
DUT, EDA, EPS15, FBL, GJB5, GNAI2, GPR135, GTF2H3, HADHA, HSP90B1, HSPH1, IGHM, IL6ST, KAT6B, LAP3, MELK, MROH9, MTMR7, MVB12B, NREP, NRIP1, PHGDH, PPP2R5A, PRDX6, PTK2B,
SYNGR3, TBXA2R, TCP10L3, UTP14A, VEGFD, ZNF586, ZSCAN18, ZSCAN2

Down-regulated or lower (60):
COL4A3, CLEC1B, PGAM1, FEZ2, ELOVL2, PVR, CXCL2, ADCY9, ZSCAN16, CLEC7A, ZNRF4, ZNF84, AK2, ZNF839, NR2E3, APIP, ASAP2, CACNB1, ZNF93, ZNF10, ZYX, BTBD7, ZZEF1, CLIC4, CCDC33,
BLZF1, GRIK5, CBR3, IQCH, CTDP1, ALDH9A1, INTS9, LAMP5, EYA2, ALDOA, CHD7, CDC42BPA, ZP2, ADAM17, GMFB, LINC01565, OR7C1, GPRASP3, GMDS, KAT7, ALPL, CROCCP3, EIF5A, CCDC40, TP53BP1,
HUNK, POLR1HASP, ZSCAN12, ZNHIT1, ZRSR2, PRY, PDE4DIP, NOP14-AS1, ZPBP, COL4A1

Gene list: CPC004 HCC515 6H-brazilin-10.0
